Artesunate_NCI-H1792
Homo sapiens, Harmonizome dataset Tahoe Therapeutics Tahoe 100M Perturbation Atlas

Artesunate perturbation in NCI-H1792 cell line (Tahoe Therapeutics)

Set type: drug perturbation
Association: gene-drug perturbation associations by differential expression of gene following drug perturbation
Measurement: gene expression by RNA-seq

Increased expression (100):
- AKAP12 (A-kinase anchoring protein 12)
- SMAD3 (SMAD family member 3)
- SERPINE1 (serpin family E member 1)
- VEGFA (vascular endothelial growth factor A)
- HIVEP2 (HIVEP zinc finger 2)
- NAV2 (neuron navigator 2)
- ABTB2 (ankyrin repeat and BTB domain containing 2)
- MAP4K4 (mitogen-activated protein kinase kinase kinase kinase 4)
- LDHA (lactate dehydrogenase A)
- ADAMTS14 (ADAM metallopeptidase with thrombospondin type 1 motif 14)
- APLP2 (amyloid beta precursor like protein 2)
- TGM2 (transglutaminase 2)
- FAM20C (FAM20C golgi associated secretory pathway kinase)
- GRB10 (growth factor receptor bound protein 10)
- MYH9 (myosin heavy chain 9)
- MCL1 (MCL1 apoptosis regulator, BCL2 family member)
- RPL3 (ribosomal protein L3)
- LOXL2 (lysyl oxidase like 2)
- DSCAM (DS cell adhesion molecule)
- PCBP2 (poly(rC) binding protein 2)
- MYC (MYC proto-oncogene, bHLH transcription factor)
- FLNB (filamin B)
- GPRC5A (G protein-coupled receptor class C group 5 member A)
- OS9 (OS9 endoplasmic reticulum lectin)
- SOD2 (superoxide dismutase 2)
- DOCK5 (dedicator of cytokinesis 5)
- IGFBP3 (insulin like growth factor binding protein 3)
- LHFPL2 (LHFPL tetraspan subfamily member 2)
- SEPTIN9 (septin 9)
- FTH1 (ferritin heavy chain 1)
- HNRNPA1 (heterogeneous nuclear ribonucleoprotein A1)
- NDRG1 (N-myc downstream regulated 1)
- EEF2 (eukaryotic translation elongation factor 2)
- FAM107B (family with sequence similarity 107 member B)
- PPP1R15A (protein phosphatase 1 regulatory subunit 15A)
- BASP1 (brain abundant membrane attached signal protein 1)
- DAB2 (DAB adaptor protein 2)
- PHLDA1 (pleckstrin homology like domain family A member 1)
- BRD2 (bromodomain containing 2)
- SHB (SH2 domain containing adaptor protein B)
- FLNA (filamin A)
- TNIP1 (TNFAIP3 interacting protein 1)
- GFPT2 (glutamine--fructose-6-phosphate transaminase 2)
- NCOR2 (nuclear receptor corepressor 2)
- ADD3 (adducin 3)
- MYO10 (myosin X)
- ARHGEF2 (Rho/Rac guanine nucleotide exchange factor 2)
- PLEC (plectin)
- ECE1 (endothelin converting enzyme 1)
- RFFL (ring finger and FYVE like domain containing E3 ubiquitin protein ligase)
- CEP250 (centrosomal protein 250)
- MSN (moesin)
- CPNE1 (copine 1)
- ICAM1 (intercellular adhesion molecule 1)
- TBC1D8 (TBC1 domain family member 8)
- SLC4A7 (solute carrier family 4 member 7)
- PALM2AKAP2 (PALM2 and AKAP2 fusion)
- AMPD3 (adenosine monophosphate deaminase 3)
- TUT7 (terminal uridylyl transferase 7)
- SIK3 (SIK family kinase 3)
- PFKFB3 (6-phosphofructo-2-kinase/fructose-2,6-biphosphatase 3)
- CD44 (CD44 molecule (IN blood group))
- BACE2 (beta-secretase 2)
- OPTN (optineurin)
- CNOT12 (CCR4-NOT transcription complex subunit 12)
- COPA (coat protein complex I subunit alpha)
- COL7A1 (collagen type VII alpha 1 chain)
- CANX (calnexin)
- ANKRD36 (ankyrin repeat domain 36)
- PLOD2 (procollagen-lysine,2-oxoglutarate 5-dioxygenase 2)
- PDLIM5 (PDZ and LIM domain 5)
- GYS1 (glycogen synthase 1)
- HDLBP (high density lipoprotein binding protein)
- MNMIP1 (manchette microtubule inner protein 1)
- ITGA5 (integrin subunit alpha 5)
- ATXN1 (ataxin 1)
- SPSB1 (splA/ryanodine receptor domain and SOCS box containing 1)
- EIF4H (eukaryotic translation initiation factor 4H)
- ANGPTL4 (angiopoietin like 4)
- APP (amyloid beta precursor protein)
- EHBP1L1 (EH domain binding protein 1 like 1)
- SRRM2 (serine/arginine repetitive matrix 2)
- CTNND1 (catenin delta 1)
- SLC6A6 (solute carrier family 6 member 6)
- RPL13A (ribosomal protein L13a)
- CTDSP2 (CTD small phosphatase 2)
- ZNRF1 (zinc and ring finger 1)
- FHIP1A (FHF complex subunit HOOK interacting protein 1A)
- PFKP (phosphofructokinase, platelet)
- ADAR (adenosine deaminase RNA specific)
- TNS1 (tensin 1)
- NPTN (neuroplastin)
- MAST4 (microtubule associated serine/threonine kinase family member 4)
- SUPT6H (SPT6 homolog, histone chaperone and transcription elongation factor)
- SERPINB9 (serpin family B member 9)
- PPFIBP1 (PPFIB scaffold protein 1)
- HSP90AB1 (heat shock protein 90 alpha family class B member 1)
- WWTR1 (WW domain containing transcription regulator 1)
- LAMC1 (laminin subunit gamma 1)
- SPTAN1 (spectrin alpha, non-erythrocytic 1)

Decreased expression (100):
- PDE4D (phosphodiesterase 4D)
- FN1 (fibronectin 1)
- DPYD (dihydropyrimidine dehydrogenase)
- TMSB10 (thymosin beta 10)
- NRG1 (neuregulin 1)
- SDK1 (sidekick cell adhesion molecule 1)
- CDH13 (cadherin 13)
- HMGA2 (high mobility group AT-hook 2)
- PSD3 (pleckstrin and Sec7 domain containing 3)
- GPC6 (glypican 6)
- CD55 (CD55 molecule (Cromer blood group))
- GAPDH (glyceraldehyde-3-phosphate dehydrogenase)
- DST (dystonin)
- USP34 (ubiquitin specific peptidase 34)
- GLCCI1 (glucocorticoid induced 1)
- SCD (stearoyl-CoA desaturase)
- ZNF804A (zinc finger protein 804A)
- AGAP1 (ArfGAP with GTPase domain, ankyrin repeat and PH domain 1)
- ITPR1 (inositol 1,4,5-trisphosphate receptor type 1)
- CAMK1D (calcium/calmodulin dependent protein kinase ID)
- TFPI2 (tissue factor pathway inhibitor 2)
- LOX (lysyl oxidase)
- CSGALNACT1 (chondroitin sulfate N-acetylgalactosaminyltransferase 1)
- IMMP2L (inner mitochondrial membrane peptidase subunit 2)
- MECOM (MDS1 and EVI1 complex locus)
- PTGS2 (prostaglandin-endoperoxide synthase 2)
- ANK3 (ankyrin 3)
- CDK14 (cyclin dependent kinase 14)
- SEMA3A (semaphorin 3A)
- MEF2A (myocyte enhancer factor 2A)
- ZMYND8 (zinc finger MYND-type containing 8)
- STC1 (stanniocalcin 1)
- SERPINE2 (serpin family E member 2)
- TRPS1 (transcriptional repressor GATA binding 1)
- TAS2R14 (taste 2 receptor member 14)
- MAGI2 (membrane associated guanylate kinase, WW and PDZ domain containing 2)
- OXR1 (oxidation resistance 1)
- PTMA (prothymosin alpha)
- APBB2 (amyloid beta precursor protein binding family B member 2)
- OSMR (oncostatin M receptor)
- TMTC1 (transmembrane O-mannosyltransferase targeting cadherins 1)
- HSPA5 (heat shock protein family A (Hsp70) member 5)
- TIMP1 (TIMP metallopeptidase inhibitor 1)
- PRR16 (proline rich 16)
- VIM (vimentin)
- ADAMTS6 (ADAM metallopeptidase with thrombospondin type 1 motif 6)
- GLIS3 (GLIS family zinc finger 3)
- DIAPH2 (diaphanous related formin 2)
- CACNA2D1 (calcium voltage-gated channel auxiliary subunit alpha2delta 1)
- CUX1 (cut like homeobox 1)
- ZBTB20 (zinc finger and BTB domain containing 20)
- CACNA2D3 (calcium voltage-gated channel auxiliary subunit alpha2delta 3)
- INPP4B (inositol polyphosphate-4-phosphatase type II B)
- ABCA6 (ATP binding cassette subfamily A member 6)
- VRK2 (VRK serine/threonine kinase 2)
- BMPR2 (bone morphogenetic protein receptor type 2)
- NAV3 (neuron navigator 3)
- PLCB1 (phospholipase C beta 1)
- IER3 (immediate early response 3)
- CXCL8 (C-X-C motif chemokine ligand 8)
- MTSS1 (MTSS I-BAR domain containing 1)
- TANC2 (tetratricopeptide repeat, ankyrin repeat and coiled-coil containing 2)
- STXBP5 (syntaxin binding protein 5)
- ETV6 (ETS variant transcription factor 6)
- JMJD1C (jumonji domain containing 1C)
- TIMP3 (TIMP metallopeptidase inhibitor 3)
- CFAP20DC (CFAP20 domain containing)
- S100A6 (S100 calcium binding protein A6)
- NF1 (neurofibromin 1)
- RASSF8 (Ras association domain family member 8)
- LRMDA (leucine rich melanocyte differentiation associated)
- COL12A1 (collagen type XII alpha 1 chain)
- KCNQ5 (potassium voltage-gated channel subfamily Q member 5)
- TBL1X (transducin beta like 1 X-linked)
- STAT1 (signal transducer and activator of transcription 1)
- EDIL3 (EGF like and discoidin domains 3)
- DLG1 (discs large MAGUK scaffold protein 1)
- UBE2E2 (ubiquitin conjugating enzyme E2 E2)
- PAPPA (pappalysin 1)
- ANTXR1 (ANTXR cell adhesion molecule 1)
- PRRX1 (paired related homeobox 1)
- PTGIS (prostaglandin I2 synthase)
- WSB1 (WD repeat and SOCS box containing 1)
- PTPN13 (protein tyrosine phosphatase non-receptor type 13)
- VCL (vinculin)
- ASPH (aspartate beta-hydroxylase)
- NHS (NHS actin remodeling regulator)
- TPT1 (tumor protein, translationally-controlled 1)
- KYNU (kynureninase)
- CP (ceruloplasmin)
- SUPT3H (SPT3 homolog, SAGA and STAGA complex component)
- MBD5 (methyl-CpG binding domain protein 5)
- ATRX (ATRX chromatin remodeler)
- MX2 (MX dynamin like GTPase 2)
- GRIK5 (glutamate ionotropic receptor kainate type subunit 5)
- SYT1 (synaptotagmin 1)
- BTBD9 (BTB domain containing 9)
- SRGAP1 (SLIT-ROBO Rho GTPase activating protein 1)
- BMERB1 (bMERB domain containing 1)
- LTBP1 (latent transforming growth factor beta binding protein 1)
